Organism: Homo sapiens
Source: Enrichr library LINCS L1000 Chem Pert
Set type: genes differentially expressed after treatment with a drug or compound
Resource: https://clue.io/

Up-regulated or higher (43):
- AKAP13 (A-kinase anchoring protein 13)
- AMOT (angiomotin)
- ANAPC5 (anaphase promoting complex subunit 5)
- APRT (adenine phosphoribosyltransferase)
- ATP5PF (ATP synthase peripheral stalk subunit F6)
- BIRC3 (baculoviral IAP repeat containing 3)
- CAND1 (cullin associated and neddylation dissociated 1)
- CAPRIN2 (caprin family member 2)
- CCL22 (C-C motif chemokine ligand 22)
- CCNC (cyclin C)
- CD40 (CD40 molecule)
- CDC14A (cell division cycle 14A)
- CENPN (centromere protein N)
- CLEC16A (C-type lectin domain containing 16A)
- CREBBP (CREB binding lysine acetyltransferase)
- CUL5 (cullin 5)
- CYSLTR2 (cysteinyl leukotriene receptor 2)
- DCAF11 (DDB1 and CUL4 associated factor 11)
- DDB2 (damage specific DNA binding protein 2)
- DNAJC6 (DnaJ heat shock protein family (Hsp40) member C6)
- ELK1 (ETS transcription factor ELK1)
- FAM174B (family with sequence similarity 174 member B)
- FZD9 (frizzled class receptor 9)
- GNAS (GNAS complex locus)
- HOXC5 (homeobox C5)
- IQGAP1 (IQ motif containing GTPase activating protein 1)
- ITGB3 (integrin subunit beta 3)
- ITGBL1 (integrin subunit beta like 1)
- MMP1 (matrix metallopeptidase 1)
- NALF2 (NALCN channel auxiliary factor 2)
- NPY6RP (neuropeptide Y receptor Y6, pseudogene)
- NR2F6 (nuclear receptor subfamily 2 group F member 6)
- NRP1 (neuropilin 1)
- PMPCA (peptidase, mitochondrial processing subunit alpha)
- PNLIPRP2 (pancreatic lipase related protein 2 (gene/pseudogene))
- PSMF1 (proteasome inhibitor subunit 1)
- PTGDR (prostaglandin D2 receptor)
- RARB (retinoic acid receptor beta)
- SKIC2 (SKI2 subunit of superkiller complex)
- SORBS3 (sorbin and SH3 domain containing 3)
- ST3GAL6 (ST3 beta-galactoside alpha-2,3-sialyltransferase 6)
- SUV39H1 (SUV39H1 histone lysine methyltransferase)
- TRIM13 (tripartite motif containing 13)

Down-regulated or lower (55):
- SERPINA6 (serpin family A member 6)
- FGFR3 (fibroblast growth factor receptor 3)
- C5 (complement C5)
- SLC30A10 (solute carrier family 30 member 10)
- HNRNPH2 (heterogeneous nuclear ribonucleoprotein H2)
- MTCL1 (microtubule crosslinking factor 1)
- NALF1 (NALCN channel auxiliary factor 1)
- EIF2B3 (eukaryotic translation initiation factor 2B subunit gamma)
- CBFA2T2 (CBFA2/RUNX1 partner transcriptional co-repressor 2)
- NPHS1 (NPHS1 adhesion molecule, nephrin)
- IPO9 (importin 9)
- GABRR2 (gamma-aminobutyric acid type A receptor subunit rho2)
- SH3BP5 (SH3 domain binding protein 5)
- APEH (acylaminoacyl-peptide hydrolase)
- ATP6V0A1 (ATPase H+ transporting V0 subunit a1)
- ALG12 (ALG12 alpha-1,6-mannosyltransferase)
- PRAF2 (PRA1 domain family member 2)
- FAM149B1 (family with sequence similarity 149 member B1)
- GTF3C2 (general transcription factor IIIC subunit 2)
- ADAM23 (ADAM metallopeptidase domain 23)
- FAM153A (family with sequence similarity 153 member A)
- CA4 (carbonic anhydrase 4)
- AMPH (amphiphysin)
- SRC (SRC proto-oncogene, non-receptor tyrosine kinase)
- BHLHE40 (basic helix-loop-helix family member e40)
- PEX11A (peroxisomal biogenesis factor 11 alpha)
- SOD2 (superoxide dismutase 2)
- CCDC144A (coiled-coil domain containing 144A)
- E2F4 (E2F transcription factor 4)
- SYT11 (synaptotagmin 11)
- TESK1 (testis associated actin remodelling kinase 1)
- PAX4 (paired box 4)
- NPHS2 (NPHS2 stomatin family member, podocin)
- PLCE1 (phospholipase C epsilon 1)
- DPF2 (double PHD fingers 2)
- AMZ2 (archaelysin family metallopeptidase 2)
- GYS1 (glycogen synthase 1)
- TIMM9 (translocase of inner mitochondrial membrane 9)
- JPT2 (Jupiter microtubule associated homolog 2)
- CDC45 (cell division cycle 45)
- SPINK2 (serine peptidase inhibitor Kazal type 2)
- RBM6 (RNA binding motif protein 6)
- BACE1 (beta-secretase 1)
- ATG3 (autophagy related 3)
- NOX1 (NADPH oxidase 1)
- BATF (basic leucine zipper ATF-like transcription factor)
- DSG2 (desmoglein 2)
- HDAC6 (histone deacetylase 6)
- EP400 (E1A binding protein p400)
- CA12 (carbonic anhydrase 12)
- PLEKHH3 (pleckstrin homology, MyTH4 and FERM domain containing H3)
- ABCA5 (ATP binding cassette subfamily A member 5)
- DPP4 (dipeptidyl peptidase 4)
- PPP1R14B (protein phosphatase 1 regulatory inhibitor subunit 14B)
- CACNB1 (calcium voltage-gated channel auxiliary subunit beta 1)

Gene set: CPC014 SKB 24H-hy-11004-10.0
